CRCGN009_HEPG2_24H:F21
Homo sapiens, Harmonizome dataset Carcinogenome Chemical Perturbation Carcinogenicity Signatures

kepone 9.85 um perturbation at 24 h in HEPG2 (Carcinogenome)

Set type: small molecule perturbation
Association: gene-small molecule perturbation associations by differential expression of gene following small molecule perturbation
Measurement: gene expression by L1000 assay

Increased expression (57):
PPARG, CNPY3, INPP1, AMDHD2, CDC45, MVP, STAP2, SFTPB, SMARCD2, SNAP25, KIFBP, UBQLN2, ADO, HERC6, PCK2, TIMP2, PRR15L, CYCS, CIAO3, ADRB2, ACOT9, KCNK1, GSTZ1, LCN2, TRIB3,
TUBB6, TRIB1, EIF4EBP1, POLD4, EPHA3, NFATC4, EGR1, PCDHB11, PFDN2, SQSTM1, TOMM34, MTHFD2, TIMM17B, GLRX, ADH5, CBR3, TXNL4B, NANOS3, NUDT9, DUSP6, DSG2, CCP110, GPKOW, PACSIN3, AXIN1,
ISG15, SQOR, MX1, SIL1, ITGB5, GFOD1, HSD17B11

Decreased expression (40):
- IARS2 (isoleucyl-tRNA synthetase 2, mitochondrial)
- LDHD (lactate dehydrogenase D)
- SLC7A5 (solute carrier family 7 member 5)
- ITGAE (integrin subunit alpha E)
- PSRC1 (proline and serine rich coiled-coil 1)
- CD320 (CD320 molecule)
- NFKBIA (NFKB inhibitor alpha)
- CCNB2 (cyclin B2)
- TLCD3A (TLC domain containing 3A)
- TCTN1 (tectonic family member 1)
- PCNA (proliferating cell nuclear antigen)
- ITFG1 (integrin alpha FG-GAP repeat containing 1)
- TXNDC9 (thioredoxin domain containing 9)
- MELK (maternal embryonic leucine zipper kinase)
- FGFR4 (fibroblast growth factor receptor 4)
- TLR4 (toll like receptor 4)
- MYBL2 (MYB proto-oncogene like 2)
- NISCH (nischarin)
- ZNF274 (zinc finger protein 274)
- MTFR1 (mitochondrial fission regulator 1)
- EIF5 (eukaryotic translation initiation factor 5)
- PLK1 (polo like kinase 1)
- SESN1 (sestrin 1)
- COG7 (component of oligomeric golgi complex 7)
- PLEKHJ1 (pleckstrin homology domain containing J1)
- AURKB (aurora kinase B)
- ISOC1 (isochorismatase domain containing 1)
- CTCF (CCCTC-binding factor)
- HSPB1 (heat shock protein family B (small) member 1)
- CDK1 (cyclin dependent kinase 1)
- CTSD (cathepsin D)
- HMOX1 (heme oxygenase 1)
- ADI1 (acireductone dioxygenase 1)
- ALDOC (aldolase, fructose-bisphosphate C)
- CDC25B (cell division cycle 25B)
- HAT1 (histone acetyltransferase 1)
- CDC20 (cell division cycle 20)
- THAP11 (THAP domain containing 11)
- NAA15 (N-alpha-acetyltransferase 15, NatA auxiliary subunit)
- OXA1L (OXA1L mitochondrial inner membrane insertase)
